# S-Adenosyl-L-methionine (disulfate tosylate)_HCT15

Organism: Homo sapiens
Source: Harmonizome dataset Tahoe Therapeutics Tahoe 100M Perturbation Atlas
Set type: drug perturbation
Association: gene-drug perturbation associations by differential expression of gene following drug perturbation
Measurement: gene expression by RNA-seq

S-Adenosyl-L-methionine (disulfate tosylate) perturbation in HCT15 cell line (Tahoe Therapeutics)

Increased expression (100):
- AHNAK (AHNAK nucleoprotein)
- HSP90B1 (heat shock protein 90 beta family member 1)
- INTS6 (integrator complex subunit 6)
- HSP90AA1 (heat shock protein 90 alpha family class A member 1)
- HSPA5 (heat shock protein family A (Hsp70) member 5)
- HNRNPA2B1 (heterogeneous nuclear ribonucleoprotein A2/B1)
- EEF1A1 (eukaryotic translation elongation factor 1 alpha 1)
- FUS (FUS DNA/RNA binding protein)
- WWOX (WW domain containing oxidoreductase)
- DDX5 (DEAD-box helicase 5)
- CEMIP2 (cell migration inducing hyaluronidase 2)
- SPTAN1 (spectrin alpha, non-erythrocytic 1)
- MYH9 (myosin heavy chain 9)
- SMYD3 (SET and MYND domain containing 3)
- HNRNPH1 (heterogeneous nuclear ribonucleoprotein H1)
- PLEC (plectin)
- AGAP1 (ArfGAP with GTPase domain, ankyrin repeat and PH domain 1)
- HSPA8 (heat shock protein family A (Hsp70) member 8)
- TPT1 (tumor protein, translationally-controlled 1)
- LRRC23 (leucine rich repeat containing 23)
- KRT8 (keratin 8)
- PDIA4 (protein disulfide isomerase family A member 4)
- PPP1R10 (protein phosphatase 1 regulatory subunit 10)
- SPTBN1 (spectrin beta, non-erythrocytic 1)
- CANX (calnexin)
- NASP (nuclear autoantigenic sperm protein)
- KDM4B (lysine demethylase 4B)
- FLNA (filamin A)
- PTPRG (protein tyrosine phosphatase receptor type G)
- HDLBP (high density lipoprotein binding protein)
- SDC4 (syndecan 4)
- SKI (SKI proto-oncogene)
- GFPT1 (glutamine--fructose-6-phosphate transaminase 1)
- KRT18 (keratin 18)
- SLC16A3 (solute carrier family 16 member 3)
- CTBP2 (C-terminal binding protein 2)
- PGK1 (phosphoglycerate kinase 1)
- EZH2 (enhancer of zeste 2 polycomb repressive complex 2 subunit)
- BZW1 (basic leucine zipper and W2 domains 1)
- HSPH1 (heat shock protein family H (Hsp110) member 1)
- RRBP1 (ribosome binding protein 1)
- PITPNC1 (phosphatidylinositol transfer protein cytoplasmic 1)
- SLC9A1 (solute carrier family 9 member A1)
- TRAPPC9 (trafficking protein particle complex subunit 9)
- TRIO (trio Rho guanine nucleotide exchange factor)
- UGDH (UDP-glucose 6-dehydrogenase)
- DNAJC5 (DnaJ heat shock protein family (Hsp40) member C5)
- RRM2 (ribonucleotide reductase regulatory subunit M2)
- GBE1 (1,4-alpha-glucan branching enzyme 1)
- KLHL29 (kelch like family member 29)
- CRIM1 (cysteine rich transmembrane BMP regulator 1)
- RCC1 (regulator of chromosome condensation 1)
- AEBP2 (AE binding protein 2)
- CALM1 (calmodulin 1)
- MPRIP (myosin phosphatase Rho interacting protein)
- ASPH (aspartate beta-hydroxylase)
- RERE (arginine-glutamic acid dipeptide repeats)
- ZC3HAV1 (zinc finger CCCH-type containing, antiviral 1)
- IGF1R (insulin like growth factor 1 receptor)
- UBR4 (ubiquitin protein ligase E3 component n-recognin 4)
- LDHA (lactate dehydrogenase A)
- CTNNA1 (catenin alpha 1)
- HOMER1 (homer scaffold protein 1)
- NAP1L1 (nucleosome assembly protein 1 like 1)
- FAM107B (family with sequence similarity 107 member B)
- VCL (vinculin)
- FHIT (fragile histidine triad diadenosine triphosphatase)
- EIF3A (eukaryotic translation initiation factor 3 subunit A)
- EIF4G3 (eukaryotic translation initiation factor 4 gamma 3)
- DYNC1H1 (dynein cytoplasmic 1 heavy chain 1)
- HEXIM1 (HEXIM P-TEFb complex subunit 1)
- PARD3B (par-3 family cell polarity regulator beta)
- TGFB1 (transforming growth factor beta 1)
- PMM2 (phosphomannomutase 2)
- JUN (Jun proto-oncogene, AP-1 transcription factor subunit)
- PIK3R3 (phosphoinositide-3-kinase regulatory subunit 3)
- EIF4A2 (eukaryotic translation initiation factor 4A2)
- GNB1 (G protein subunit beta 1)
- SLC12A2 (solute carrier family 12 member 2)
- NPM1 (nucleophosmin 1)
- STAT1 (signal transducer and activator of transcription 1)
- SEPTIN9 (septin 9)
- MTAP (methylthioadenosine phosphorylase)
- ACTG1 (actin gamma 1)
- CALR (calreticulin)
- CALM2 (calmodulin 2)
- BAZ1A (bromodomain adjacent to zinc finger domain 1A)
- DNAJA1 (DnaJ heat shock protein family (Hsp40) member A1)
- BAIAP2 (BAR/IMD domain containing adaptor protein 2)
- ST13 (ST13 Hsp70 interacting protein)
- RIPK1 (receptor interacting serine/threonine kinase 1)
- GMDS (GDP-mannose 4,6-dehydratase)
- ITGA2 (integrin subunit alpha 2)
- CTTN (cortactin)
- APLP2 (amyloid beta precursor like protein 2)
- POU2F2 (POU class 2 homeobox 2)
- TENM3 (teneurin transmembrane protein 3)
- RSRP1 (arginine and serine rich protein 1)
- LARGE1 (LARGE xylosyl- and glucuronyltransferase 1)
- PPP1R15A (protein phosphatase 1 regulatory subunit 15A)

Decreased expression (100):
- GAPDH (glyceraldehyde-3-phosphate dehydrogenase)
- NDRG1 (N-myc downstream regulated 1)
- GOLGA4 (golgin A4)
- P4HB (prolyl 4-hydroxylase subunit beta)
- ERO1A (endoplasmic reticulum oxidoreductase 1 alpha)
- PABPC1 (poly(A) binding protein cytoplasmic 1)
- ZNF292 (zinc finger protein 292)
- RBPJ (recombination signal binding protein for immunoglobulin kappa J region)
- UBA6 (ubiquitin like modifier activating enzyme 6)
- ARF4 (ARF GTPase 4)
- LOC112694756 (uncharaterized LOC112694756)
- NFAT5 (nuclear factor of activated T cells 5)
- FTH1 (ferritin heavy chain 1)
- HMGA1 (high mobility group AT-hook 1)
- PHLDA1 (pleckstrin homology like domain family A member 1)
- ZCCHC7 (zinc finger CCHC-type containing 7)
- FHIP1A (FHF complex subunit HOOK interacting protein 1A)
- CENPF (centromere protein F)
- ARID4B (AT-rich interaction domain 4B)
- ENO1 (enolase 1)
- KMT2E (lysine methyltransferase 2E (inactive))
- FTL (ferritin light chain)
- TMF1 (TATA element modulatory factor 1)
- RHOA (ras homolog family member A)
- PTMA (prothymosin alpha)
- MBD5 (methyl-CpG binding domain protein 5)
- PRKRIP1 (PRKR interacting protein 1)
- ZNF654 (zinc finger protein 654)
- KDM2A (lysine demethylase 2A)
- PCBP2 (poly(rC) binding protein 2)
- SBF2 (SET binding factor 2)
- NUP58 (nucleoporin 58)
- P4HA1 (prolyl 4-hydroxylase subunit alpha 1)
- N4BP2L2 (NEDD4 binding protein 2 like 2)
- ARL5B (ARF like GTPase 5B)
- ZNF207 (zinc finger protein 207)
- TXNRD1 (thioredoxin reductase 1)
- NKTR (natural killer cell triggering receptor)
- SETD5 (SET domain containing 5)
- HELZ (helicase with zinc finger)
- TOP2A (DNA topoisomerase II alpha)
- UBE2D3 (ubiquitin conjugating enzyme E2 D3)
- SRSF11 (serine and arginine rich splicing factor 11)
- MKI67 (marker of proliferation Ki-67)
- CNOT2 (CCR4-NOT transcription complex subunit 2)
- ANKRD12 (ankyrin repeat domain 12)
- TBC1D22A (TBC1 domain family member 22A)
- SRP54 (signal recognition particle 54)
- AKAP9 (A-kinase anchoring protein 9)
- PPP2R2A (protein phosphatase 2 regulatory subunit Balpha)
- PTBP3 (polypyrimidine tract binding protein 3)
- BCLAF1 (BCL2 associated transcription factor 1)
- RNF24 (ring finger protein 24)
- RIOK3 (RIO kinase 3)
- POTEF (POTE ankyrin domain family member F)
- ESCO1 (establishment of sister chromatid cohesion N-acetyltransferase 1)
- YEATS2 (YEATS domain containing 2)
- ERBIN (erbb2 interacting protein)
- SHROOM3 (shroom family member 3)
- KDM7A (lysine demethylase 7A)
- PDIA3 (protein disulfide isomerase family A member 3)
- KMT2C (lysine methyltransferase 2C)
- PTEN (phosphatase and tensin homolog)
- TMEM41B (transmembrane protein 41B)
- RBM25 (RNA binding motif protein 25)
- EGR1 (early growth response 1)
- RPS6 (ribosomal protein S6)
- WDR45B (WD repeat domain 45B)
- SUCO (SUN domain containing ossification factor)
- WASF2 (WASP family member 2)
- PIK3C2A (phosphatidylinositol-4-phosphate 3-kinase catalytic subunit type 2 alpha)
- THOC2 (THO complex subunit 2)
- SLC7A11 (solute carrier family 7 member 11)
- PNISR (PNN interacting serine and arginine rich protein)
- MAP3K2 (mitogen-activated protein kinase kinase kinase 2)
- BBX (BBX high mobility group box domain containing)
- TOR1AIP2 (torsin 1A interacting protein 2)
- UBXN4 (UBX domain protein 4)
- SREBF2 (sterol regulatory element binding transcription factor 2)
- CDK19 (cyclin dependent kinase 19)
- DCAF6 (DDB1 and CUL4 associated factor 6)
- BLZF1 (basic leucine zipper nuclear factor 1)
- MED13 (mediator complex subunit 13)
- FNBP4 (formin binding protein 4)
- MON2 (MON2 regulator of endosome-to-Golgi trafficking)
- RSF1 (remodeling and spacing factor 1)
- BAZ2A (bromodomain adjacent to zinc finger domain 2A)
- SPTY2D1 (SPT2 chromatin protein domain containing 1)
- PELI1 (pellino E3 ubiquitin protein ligase 1)
- SLC38A2 (solute carrier family 38 member 2)
- SPIDR (scaffold protein involved in DNA repair)
- GSK3B (glycogen synthase kinase 3 beta)
- ENO2 (enolase 2)
- CNOT1 (CCR4-NOT transcription complex subunit 1)
- PFN1 (profilin 1)
- ASPM (assembly factor for spindle microtubules)
- TAPBP (TAP binding protein)
- RLF (RLF zinc finger)
- WDPCP (WD repeat containing planar cell polarity effector)
- UFM1 (ubiquitin fold modifier 1)
